# GSE158834 10 V 3 PALMITIC ACID HUMAN

Organism: Homo sapiens
Source: Enrichr library RummaGEO DrugPerturbations 2025
Set type: genes differentially expressed after treatment with a drug or compound
Resource: https://rummageo.com/

Up-regulated or higher (1130):
ABAT, ABCA2, ABCB1, ABCE1, ACAA2, ACADM, ACADSB, ACER3, ACTR1A, ACTR2, ACTR3, ADAMTS1, ADGRB3, ADGRE5, ADISSP, ADNP2, AFF4, AGL, AGPAT1, AGPAT2, AGTRAP, AIF1L, AIFM1, AJM1, AK1,
AKAP1, AKAP8L, AKT1S1, AKT2, ALDH1A2, ALG1, ALG3, ALYREF, ANKRD12, ANKRD29, ANKS1A, ANP32A, ANP32E, ANXA11, ANXA3, AP2B1, AP3M1, AP3S1, APBB1, APPL1, APRT, ARAF, ARCN1, ARFIP2, ARHGAP35,
ARHGAP40, ARHGDIA, ARHGEF16, ARHGEF5, ARID3A, ARID5B, ARL3, ARPP19, ARRDC1, ASXL2, ATAD3B, ATG3, ATM, ATP11B, ATP11C, ATP13A3, ATP5F1A, ATP5F1C, ATP5MK, ATP5PF, ATP5PO, ATP6V0C, ATP6V1C1, ATP6V1G1, ATP6V1H,
ATRX, ATXN1, AURKA, AURKAIP1, B2M, BAG1, BAG3, BARX2, BASP1, BATF3, BAZ2B, BBX, BCAN, BCCIP, BCHE, BDP1, BEX2, BMF, BNIP2, BPNT2, BRCA2, BRCC3, BRWD1, BSG, BUB1,
C11orf58, C19orf12, C1GALT1C1, C1orf174, C5orf24, C6orf120, C6orf132, CA2, CABLES1, CABYR, CADPS2, CAMTA1, CAPRIN1, CASP8, CASP8AP2, CAV1, CBR1, CBX3, CC2D1A, CC2D2A, CCDC110, CCDC142, CCDC186, CCDC22, CCDC47,
CCDC50, CCDC69, CCDC86, CCNB1, CCNG2, CCT8, CCZ1B, CD2AP, CD320, CD9, CDC123, CDC40, CDC5L, CDH12, CDIPT, CDK12, CDKN2A, CDKN2D, CDR2, CELSR3, CEP15, CEP44, CEP55, CEP70, CEP89,
CFAP298, CFDP1, CHAF1A, CHML, CHMP1B, CHMP4B, CHN1, CHPF, CHRAC1, CHST12, CIAO3, CITED2, CLCN4, CLCN6, CLN3, CLPTM1, CLPX, CLSTN1, CLTA, CLTB, CLTC, CMTM6, CNOT1, COA6, COA7,
COL4A5, COL4A6, COMMD9, COPB2, COX11, COX17, COX5B, CPEB4, CPPED1, CPSF3, CPTP, CREBRF, CREBZF, CREM, CRIP3, CRLF3, CSE1L, CSNK2A2, CSRNP3, CSTF2, CTBP2, CTIF, CTNNA1, CTNNBIP1, CTSA,
CTSD, CTSV, CTSZ, CUL2, CUL5, CUTA, CXADR, CYB5A, CYB5R4, DACH1, DAGLA, DAND5, DARS1, DAXX, DBNL, DBR1, DCAF12, DCAF13, DCAF16, DCPH1, DCTPP1, DCUN1D5, DDB1, DDX18, DDX46,
DDX52, DDX56, DEDD2, DEK, DENR, DHFR, DHRS3, DHX15, DIPK1B, DIS3, DLG1, DLX2, DMD, DNAJB1, DNAJC11, DNAJC15, DOHH, DOK3, DOK6, DONSON, DPEP2, DPYSL4, DRAP1, DSC3, DSTN,
DTNA, DUSP22, DUSP3, DUSP8, DUT, DVL1, DYM, DYNC1LI2, DYNLT3, E2F5, EARS2, ECI2, ECT2, EDA, EDIL3, EEF1E1, EFR3A, EGLN2, EHD4, EID1, EIF2A, EIF2AK2, ELAVL1, ELF4, ELL3,
ELOC, ELOVL6, EMP2, ENO1, ENTPD6, ENTR1, EPAS1, EPB41L2, EPCAM, EPHA7, EPM2AIP1, EPS8L1, ERAP2, ERBB4, ERC2, ERCC6L2, ERGIC1, ESCO1, ESRP2, ETS2, ETV1, EXOSC4, FA2H, FAM13B, FAM174C,
FAM20B, FAM219A, FAM8A1, FAM91A1, FARP1, FARSA, FBRS, FBXL19, FBXO28, FBXO3, FBXO45, FBXO9, FBXW5, FCHSD1, FGFRL1, FHOD1, FILIP1, FKBP1A, FLT1, FNIP2, FOXD3, FOXF2, FOXO4, FRAT2, FRMD4B,
FRMPD4, FSCN1, FUBP3, FZR1, GALNT10, GALNT15, GALNT3, GAPVD1, GAS2L1, GATD1, GBA1, GCFC2, GDE1, GDF15, GGCT, GGH, GHDC, GINS2, GIPC1, GJB7, GK, GLO1, GLRX, GLRX3, GM2A,
GMIP, GMPS, GNAL, GNB4, GNL2, GNPDA1, GOLGA4, GOLGA6A, GOLGA7B, GOLIM4, GPD2, GPM6B, GPR157, GPRC5A, GPRIN1, GPRIN3, GRAMD1A, GREB1L, GRINA, GRN, GSE1, GSK3A, GSTO1, GTF2A2, GUF1,
GULP1, H1-2, H3-3B, HAUS1, HAUS2, HAUS6, HBP1, HDAC1, HDAC11, HDAC2, HDDC2, HDGF, HEBP2, HEMK2, HERC4, HERC5, HIVEP1, HLA-C, HLA-DQB2, HMGA1, HMGB1, HMGB3, HMGN3, HNRNPA3, HNRNPD,
HNRNPDL, HNRNPH2, HNRNPUL1, HOMER2, HPS3, HSBP1, HSD17B7, HSP90AB1, HSPA14, HSPA1A, HSPA1L, HSPA4, HSPE1, HSPH1, HYLS1, ICMT, IDH1, IDH3B, IFI35, IFIH1, IFIT1, IFIT5, IGHMBP2, IKZF5, ILRUN,
IMPDH1, INPPL1, INTS13, INTS14, INTS8, IPO5, IRAK1, ITGB1, ITGB1BP1, ITM2C, ITPKC, ITPR3, ITSN1, ITSN2, JMJD6, JMJD8, JOSD2, JPH3, KARS1, KAT2A, KAT5, KATNAL1, KBTBD4, KCNH8, KDELR1,
KDM5B, KDSR, KIAA0319, KIF14, KIF20A, KIF20B, KIF5C, KLF12, KLF15, KLHL14, KLHL17, KLHL21, KLHL24, KLHL36, KLHL41, KMT2B, KPNB1, KRT19, LAMA4, LAMP1, LAMTOR1, LAP3, LDLR, LEPROT, LGALS3BP,
LGR4, LHX4, LIMA1, LMAN1, LMNA, LONP1, LPAR2, LPCAT1, LRATD2, LRCH2, LRFN1, LRFN3, LRFN4, LRP2, LRP3, LRRC3, LRRC34, LRRFIP1, LTN1, LTV1, LXN, LYN, LYSMD1, MAFG, MAGEF1,
MAGI1, MALT1, MAOA, MAP1LC3A, MAP1LC3B, MAP1S, MAP2K2, MAP2K6, MAP3K11, MAP3K5, MAPK8IP1, MAPRE1, MAPRE2, MARCHF8, MARCKS, MARCKSL1, MARK4, MAST3, MAT2B, MAVS, MAZ, MBD1, MBOAT2, MCCC2, MCM4,
MCOLN3, MDH1, MECOM, MED10, MED12, MED28, MEGF9, MEMO1, MFF, MFGE8, MFSD1, MGAT4B, MIDN, MIEN1, MIMS1, MINDY2, MLKL, MLLT1, MLXIPL, MMADHC, MMUT, MON1B, MORC3, MORF4L1, MORF4L2,
MPC2, MPHOSPH8, MPP2, MPP3, MPZ, MPZL2, MRFAP1, MROH1, MRPL3, MRPL41, MRPS30, MRPS34, MRPS5, MRS2, MRTFB, MSH6, MSI2, MSL1, MSL3, MTDH, MTFR1L, MTHFR, MTMR4, MTREX, MTRF1L,
MXD4, MYADM, MYBL2, MYEF2, MYH14, MYO6, NAA10, NAA15, NAA16, NAA50, NAALAD2, NACC1, NAE1, NAGPA, NAXE, NBEAL1, NBR1, NCAPG2, NDRG3, NDST1, NDUFA8, NDUFB10, NDUFS1, NEDD4L, NFU1,
NHSL3, NIBAN2, NIPSNAP3A, NKTR, NMT2, NOC2L, NOL11, NOL8, NPPC, NPR2, NPRL3, NPTX1, NR2F1, NR2F2, NR2F6, NR3C2, NREP, NRG4, NRP1, NSDHL, NSUN2, NT5C3B, NTAN1, NUBP2, NUDT19,
NUDT5, NXPE3, NXT2, OAS3, OAT, OAZ1, OCIAD2, OGFR, OPA3, OPTN, ORMDL3, OSTM1, OTUB1, OTUB2, P2RX5, PABIR2, PAFAH1B2, PAFAH1B3, PAICS, PALM, PANK3, PANK4, PARK7, PARP14, PARP9,
PAXX, PBRM1, PBX1, PBX2, PCGF3, PCNP, PCSK1N, PDCD4, PDCL3, PDE5A, PDK2, PDLIM1, PDLIM5, PDP2, PDS5A, PDZD2, PDZD4, PEPD, PERP, PGAM4, PGM2, PGR, PHAX, PHB1, PHF13,
PHF19, PHF3, PHF8, PHLPP1, PIAS4, PICALM, PIGB, PIGN, PIK3C2A, PIK3C3, PINK1, PKIB, PKN1, PLEKHG2, PLIN3, PLP2, PLS1, PLS3, PLXNB1, PMP22, PNMA8B, POLDIP2, POLR1B, POLR1G, POLR2B,
POLR2E, POMP, POMT1, PPA1, PPARG, PPARGC1B, PPFIA3, PPID, PPIG, PPP1R9B, PPP2R1B, PPP2R2C, PPP2R5D, PPP6C, PRDM15, PRDM16, PRDX1, PRDX2, PRELID1, PRKCA, PRKCD, PROS1, PRP4K, PRPF40A, PRPS1L1,
PRPS2, PRR11, PRR14, PRSS12, PRXL2A, PSENEN, PSMA2, PSMA4, PSMC3, PSMC4, PSMD1, PSMD11, PSMD12, PSMD2, PSMD8, PSME3, PSMG1, PTCH1, PTPN3, PTRH2, PTS, PTTG1, PTTG1IP, PUDP, PUM2,
PXDN, PXMP4, QPCT, QPRT, QRICH1, RAB11A, RAB33B, RAB5C, RAB7A, RABGGTB, RABL3, RABL6, RAD21, RAD23B, RAD50, RAI1, RAI2, RALA, RALB, RANBP3, RAP1GAP, RARA, RARB, RARS1, RASGRF2,
RASSF7, RB1CC1, RBM15B, RBM3, RBM42, RBM47, RBP7, RBPMS2, RC3H2, RCC2, RECQL4, REL, REPIN1, RETREG2, RFK, RFX6, RGL2, RHOA, RIMOC1, RIMS2, RIPK4, RMC1, RMND5A, RNASE1, RNF145,
RNF44, RNF5, RNMT, ROCK1, RPF2, RPP14, RPRD1A, RPRM, RPUSD1, RRP1B, RSL1D1, RTKN, RTL8C, RUSC1, S100A10, S1PR1, SAMD9, SAP30L, SATB1, SCAMP1, SCAND1, SCD5, SCGB1D1, SCML1, SCML2,
SCRN1, SDC4, SDHAF1, SDHB, SEC23IP, SEC24A, SEC62, SEMA3C, SENP2, SEPHS1, SEPHS2, SEPTIN11, SEPTIN2, SEPTIN6, SERPINB1, SERPINB6, SERPINB9, SERTAD3, SETD1A, SETX, SF3B1, SFXN1, SFXN3, SGCE, SGK3,
SGO1, SGO2, SGPP2, SHISA5, SHKBP1, SHLD1, SHLD2, SHROOM3, SIGIRR, SIM1, SIN3B, SIPA1, SKA1, SKA2, SKAP2, SKIC3, SLAIN2, SLC16A2, SLC17A5, SLC19A1, SLC25A23, SLC25A4, SLC25A46, SLC2A12, SLC35A4,
SLC35B2, SLC35E2B, SLC36A4, SLC39A10, SLC39A3, SLC39A6, SLC39A8, SLC41A3, SLC4A2, SLC75A1, SLC7A6, SLC9D1, SLF2, SLIT2, SLK, SLTM, SMAD2, SMAD6, SMARCA1, SMARCD2, SMC3, SMC4, SMG5, SMIM29, SMOC1,
SMURF2, SNAP23, SNRPB, SNRPB2, SNRPD2, SNX2, SNX4, SOD1, SOD2, SON, SORT1, SOWAHC, SOX12, SOX2, SP2, SP4, SPAG5, SPCS2, SPG21, SPHK2, SPINT1, SPPL2A, SPRTN, SPTBN4, SRC,
SRF, SRMS, SRP14, SRRM5, SRSF1, SRSF2, SRXN1, SSB, SSH3, SSU72, ST6GALNAC6, STAG2, STK24, STK4, STMN1, STOM, STRN, STX10, STXBP2, STXBP4, SUMO1, SUMO2, SURF6, SUZ12, SVBP,
SWT1, SYNGR2, SYTL5, TAB3, TADA3, TAF5, TAGLN2, TALDO1, TAOK1, TAOK2, TARDBP, TATDN2, TBC1D1, TBC1D17, TBKBP1, TCEAL1, TCEAL6, TCERG1, TCF7, TCF7L1, TCF7L2, TCOF1, TCP1, TDRD7, TEX15,
TFAP2A, TFE3, TFPI, TFRC, TGFBR3, THAP1, THAP3, THRA, THUMPD2, TIMM13, TIPE1, TK1, TLE5, TM9SF2, TMBIM1, TMEM123, TMEM126B, TMEM198, TMEM205, TMEM59, TMOD3, TMSB15B, TNFAIP8L2-SCNM1, TNFRSF1A, TNIK,
TOMM20, TOMM40, TOMM6, TOP1, TOP2A, TOP2B, TOPBP1, TOX4, TP53INP2, TPD52L1, TPGS2, TPM1, TPM4, TPMT, TRAPPC2L, TRAPPC8, TRIB2, TRIM56, TRIP10, TRMT10A, TRMT2B, TRNT1, TSLIG3A, TSLIG3B, TSPYL4,
TTK, TUB, TUBB2A, TUBB4A, TUBG1, TUBGCP4, TUT7, TXN2, TXNL1, TXNL4A, U2AF1, UBA3, UBAC1, UBE2E1, UBE2E3, UBE2J2, UBE2K, UBE2Q1, UBE4B, UBIAD1, UBL3, UBXN7, UBXN8, UFC1, UGP2,
UMPS, UPF2, UPRT, UQCRB, UQCRH, USF3, USP24, USP28, USP32, UTP18, UTP3, UTRN, UXT, VAT1, VBP1, VDAC1, VDAC3, VEGFB, VMA21, VPS13A, VPS26A, VPS35, VTA1, WASHC2A, WASHC2C,
WDR13, WDR45, WDR48, WDR76, WIPF2, WLS, WRAP73, WWC2, WWP2, WWTR1, XPO1, XPO4, XRCC2, XRCC5, YES1, YIF1A, YME1L1, YOD1, YPEL3, YPEL5, YTHDC2, YWHAB, ZBTB2, ZBTB40, ZBTB7A,
ZBTB7B, ZFP91, ZHX1, ZIK1, ZNF143, ZNF236, ZNF276, ZNF28, ZNF320, ZNF335, ZNF341, ZNF367, ZNF43, ZNF433, ZNF493, ZNF507, ZNF608, ZNF628, ZNF671, ZNF700, ZNF703, ZNF726, ZNF730, ZNF792, ZNF813,
ZNF83, ZNF888, ZNF91, ZNF93, ZYX

Down-regulated or lower (1585):
ASPHD2, FABP5, LRRC75A, MON2, NDUFA10, DEAF1, TXNRD2, NFKBIA, KCTD20, PLAGL1, ACADS, ZNF607, ANKH, ACACB, DCBLD1, ZNHIT6, NBPF11, RNF135, KDM6A, BRF1, SARS1, CEBPG, MAPK1, OSBPL6, PPP3CC,
INTS10, HOXC11, ATL3, ZNF329, CYP51A1, SH2B3, JOSD1, ENPEP, PABPC4, FRS3, TRIM36, DNM1L, KLHL12, HIRA, TACC2, UNC13A, RHOBTB2, LLGL1, PTK7, PPIL2, SLC25A11, TAB1, SLC12A7, PLD3, MYD88,
SYT1, EIF2B3, DGCR6L, RHOB, SNRNP35, GADD45A, TSC22D3, BEND6, EIF3D, SLC16A1, CHFR, PAFAH1B1, CEP120, SOS2, ZSCAN21, HRK, IFT46, TRIM58, ZNF606, CPNE8, NSUN4, BACC1, ATP6V0A2, KICS2, PSPH,
RRP7A, BNIP3L, PFKL, FLII, TSFM, BOD1, MED20, CIRBP, ARMCX2, PMAIP1, PCNX2, DNAL1, ZMYND11, TKFC, RAB39B, CTSB, TECPR2, GTF2H3, TOX, TENM3, LATS1, HIRIP3, PTPRU, CXCR4, CTNS,
NDUFV1, ERLIN1, RSAD1, TCHP, EEF1A1, ZNF140, GID4, UBE2O, STING1, ZZZ3, TXLNG, ATP2B1, CEP170, KCNK2, C11orf96, APOBEC3C, TUBA1A, GCAT, PLEK2, CZIB, B3GALNT2, GCN1, YBX3, RPS4X, IRS4,
RCOR1, HMGCL, ACTG1, SNX9, CREBL2, ZNF280C, GZF1, PNRC2, CSRP2, DPH1, DDB2, EBF2, ARIH1, CHMP7, PSD3, ADORA2B, NCOR1, NXPH4, EIF4B, EIF4A2, ST7L, MAL2, ZMYM1, CNTNAP2, OCRL,
TMEM106C, HMG20B, PTPN21, RNF31, PHB2, ACTN4, AMBRA1, IGFBP3, YARS1, MINK1, ASCC3, SPAG7, CMTM3, NOTCH1, CHODL, RNF6, CNBP, IBA57, INPP5K, SLC2A11, ZNF664, EXO5, SH3BP5, MRPS26, CAND1,
POLR3B, FHIP2B, PRMT2, MAP3K4, RPS2, RPLP0, MAF, TFCP2, GAPDH, ZNF711, TP53, RIOK2, CDC42BPB, SLC39A14, CPVL, TTC8, THG1L, WRN, NLRP4, KCTD15, POTEF, ZNF32, PLXNB2, SPTLC2, SORBS3,
SLC30A1, FKTN, ASNS, TCEA2, LPIN2, COA1, SND1, HOMEZ, ALDH5A1, NEK3, TELO2, RESF1, CCNT1, GARS1, TMEM267, PHLDA3, FARSB, VANGL1, CAPZA1, ADIPOR2, NAP1L1, P2RX4, ATF5, FN1, MDK,
USP9X, TRIP11, COPA, THEM6, SHMT1, ZNF395, UNC119B, TARBP1, ATXN7, CSPG5, EIF4EBP1, SLC16A9, SHISA2, DBN1, ANKLE2, FKRP, RPS8, KIF21A, MED15, TCN2, ABRAXAS1, FYTTD1, GATC, FAM120C, PLEKHH1,
SEPTIN8, EAPP, SMARCB1, ERH, MLEC, NEIL2, GLUL, FDXR, MAP2K4, H1-0, SLC25A6, SLC7A11, NEK9, SNU13, SLC23A1, MORC2, SMYD4, ALKBH1, XK, CCAR2, SERPINH1, LARS1, ACADVL, DRG2, FLCN,
TRHDE, USP4, CDK16, ADAMTS20, ZNF18, ACTN1, DHRS4L2, CELSR1, ELAC2, ZKSCAN5, TTC31, COL6A1, PPP2R2A, CSRP1, VASH1, RAB2B, MANBAL, FXR2, JUN, RABL2B, GPR27, CCND2, NUP88, TMEM231, RGS3,
ZSWIM5, NPC2, NIPSNAP1, SOX11, RWDD2B, GPAT3, SARNP, ZNF239, COPS3, IVNS1ABP, COL2A1, DCLRE1A, METAP1, CDH15, FCGBP, CPEB1, AJUBA, HUNK, ZNF280D, BTG2, DBF4, NEMF, PGBD1, GLIPR2, FOLH1,
SUMF2, ECH1, RNF215, DDIT3, PDGFD, OTX2, ASH2L, ZFYVE21, UNC5D, BRI3BP, ALDH7A1, CXorf38, WDR27, KIF27, DIABLO, USP5, ZNF48, IDI1, BCAT1, WDR25, STC2, OXCT1, HMGN2, DARS2, INPP5B,
ZNF658, MAGT1, H2AZ2, RTL10, CKS1B, RPL8, VPS45, CLIP2, PCYOX1L, PPP6R2, POP5, SULT4A1, CSRNP2, TRA2B, SLC7A2, MMP14, SETD3, NCR3LG1, EFNB1, ATPAF2, CPLANE1, ACP2, CLUH, PCCB, ULBP1,
TRIAP1, ABCB10, PTGER4, POC1B, POLR3D, SLC35D2, DCXR, SRR, PPP1R12C, SFI1, HMGB2, THOC5, UFL1, CPT1A, SLC25A1, ZNF141, GSTP1, CABIN1, YTHDF2, EIF1, LANCL2, CLIC4, PRMT5, NACA, SNAPC2,
UBC, ZNF74, ATF6, OXA1L, PGAP2, ZNF362, PRMT6, CENPV, M6PR, HADH, SNAPIN, TMED8, CHSY1, PPCDC, NIPAL3, UCK2, VEGFA, GRB10, KAT14, EPRS1, SLC38A2, GSTZ1, TAX1BP3, REPS1, ZNF232,
MAT2A, GABARAP, RACK1, CCDC117, SLC1A4, RBSN, MUTYH, VAPB, PLAT, TXLNA, STRIP2, CSNK1E, EEF1G, ADAR, TTC5, SRD5A1, ZNF181, IFT56, HMGXB4, SMG9, MPDU1, DGCR2, RBFOX2, PES1, ESYT1,
ZFP30, ZNF644, LOX, MARS1, AK4, RHNO1, NDEL1, GTF2H4, TMTC3, MED14, MPHOSPH9, MAX, ITGA4, OSBPL7, ASIC1, ZNF22, TOP3A, CNIH4, ENTPD5, CALCB, RPS26, RNF216, ADAMTS5, PXMP2, NEFL,
SLC48A1, UNG, TARS2, SDHA, TMEM254, NCOA3, UBE2Z, TBC1D31, DDX24, CALM1, ASCC2, ELAC1, CHD4, TRIM44, PSMB6, PEMT, TTC9, STT3A, ZNF211, IFRD1, RIN3, GLS2, ARL6IP4, USP11, BCAT2,
ADCY8, ZNF70, TMEM132B, TSEN2, SSR2, CYB5R1, INA, PGLS, C6orf62, TLCD3A, SDCCAG8, YBX1, EMC1, RNF115, RSPH3, EMG1, ZNF7, MTR, LRPPRC, DCAF5, ERCC1, LEPROTL1, GID8, ING1, ZNF551,
VSIG2, STOX1, SPECC1L, RPS27, ERLIN2, TRIB1, B4GALNT3, PDIA4, EIF4A1, MN1, GLOD4, ZNF584, CYP2J2, KCTD12, TRAPPC6B, PISD, CDH19, MED31, ARHGAP44, NEURL4, CYP2U1, TMSB4X, ITPRIPL2, PIK3R3, MOSPD1,
RANBP1, PTGER3, SLC33A1, EEFSEC, HHIP, TTC19, EDA2R, ZFP14, RUNX1T1, TTC4, MYH10, PRKAA1, C1orf115, ASAH2B, CHST2, LGMN, CUL1, FKBP10, NALCN, PTPN9, ATP2A2, TRAF3, TUT4, LIPE, COL6A2,
GABPB1, AACS, SERINC5, MTHFD1L, HOXA13, NTMT2, MT2A, PPY, FKBP9, HSPD1, ZBED3, ZNF24, RIPK1, ENDOD1, EIF5AL1, TNFRSF10A, CRELD2, G3BP1, MNAT1, STXBP1, CNOT2, CHD1L, COPS7A, UBE2G1, SIPA1L1,
NIN, H3-3B, LETM2, DDX41, HYOU1, LY6G6F, TTLL10, ST13, RPL41, PRPF31, USP1, SDC1, COPS7B, SYNJ2BP, MORC4, TOX3, ZDHHC2, TDP1, NID2, DPYSL2, KIF2C, ZNF746, CDPF1, MANBA, ZBED5,
CREB3L2, GALC, KRTAP11-1, SMC1A, TUSC3, ZNF266, UBB, KLF10, DERL2, SPON1, ARF6, RASEF, MMAB, NCSTN, GSTT2B, POFUT1, USP13, SAMM50, RPS29, ARRDC3, SUPT16H, EML1, TMEM216, DDX54, TUBE1,
ZNF260, PHF20, ZBTB1, BTBD7, GLB1, PARP1, RP9, METTL3, TMEM168, SPRING1, RGS17, DLGAP1, TNFRSF10D, MRPL24, KBTBD11, TMOD2, ODF2, CAMKK2, MTA1, PTCHD1, SENP8, PBK, HDHD5, ZNF875, CYP2R1,
ALDH6A1, STK33, ZNF532, SGSM2, MPRIP, GATA4, ZNF568, AREL1, ATP5MC2, PPIA, NADK2, PACS1, ARFGAP3, EPHX1, CEP290, B4GALT7, TFIP11, KIAA0319L, ZNF620, B3GAT3, C1QBP, TXN2, TSPO, SOCS2, SETD7,
ATP5F1B, CCDC163, MTMR3, DNAL4, HNRNPH1, TCTN1, MOGAT2, ATG101, MED11, FAM120B, TM7SF3, TRAPPC2, C17orf75, FUT1, NCAPH2, FGF13, HOXA6, URGCP, APEX1, NMT1, ERI1, ZNF420, SLC5A3, TRAP1, TSEN15,
ZNF783, ZNF33A, POLR1H, NHLRC2, NUDCD3, PPP6R1, MDM2, TXNDC16, OSGEP, RUSF1, DDIT4, RPL7A, JADE3, ABCD4, TMEM181, LZTR1, WDR70, KLF11, ZNF581, TOM1L2, TTC28, EIF2S3, PTGES2, FAM167A, CDCA4,
TTLL12, NELL1, RTL5, ANKFY1, HERPUD1, IFT38, DENND5A, ATXN10, RND2, METTL17, CFAP263, CEP192, SEL1L, PDXP, KCNJ8, CPSF4, SMG6, MRPL10, HOXA5, CDK19, CPT2, NDUFB1, ATF3, ZNF623, FAM149A,
UQCC3, NOAZFP, SEC61A1, JAG1, SCARF2, TPD52L2, RPL4, SLC7A5, GPRASP2, KHDRBS3, VPS37A, TTYH2, WNT9A, PITPNA, RBM14-RBM4, ZNF691, RPS6KA2, BCL7A, SRP68, ZC3H14, ZNF26, USP46, DVL2, EMC10, ABHD12,
ZSCAN26, RPAIN, LHPP, ZKSCAN1, RAN, ALDH2, METTL16, C12orf57, NT5M, HGSNAT, KDM4A, AHCYL1, UBE3B, EPHX2, ITGAE, RTCB, KANSL2, TMEM179, ZNF12, VPS53, TUBGCP3, POGK, PFAS, RPL37, ESCO2,
EXT1, DENND2B, ARNT2, RCBTB2, EXTL3, MKRN2, RIMKLB, SETD5, PLA2G15, PDPR, PRRX1, EEA1, COQ3, VWA8, GXYLT1, HMG20A, ZFP62, ZNF473, RERG, WDR19, PINX1, LOXL2, STEAP1B, SH3BGRL2, IFI27L1,
GAS6, STRADA, MEN1, EPC1, ZBED6, G6PC3, DDX28, CDC45, ZNF354C, LIMK2, ZNF365, RPL5, ATP6V1B2, SENP6, NSMCE4A, MYOM2, MYL6, SLC25A21, ZNF768, EZH2, LARGE1, NDUFA6, LOC102724560, ZNF287, AARS1,
NELL2, DPH5, ZNF559, CNTN4, EFEMP1, SFPQ, MAST2, FZD9, DOK1, FBXL7, POLR1A, ULK2, ARPIN-AP3S2, TTL, ACSF3, AKR1A1, MICALL1, BRD2, NUCKS1, WSCD1, MAP4K5, SORL1, NHSL1, SLC35A3, PSKH1,
CA12, NVL, SGSM3, ARID2, DPYSL3, CFAP73, PEG10, P4HA1, SENP3, TSTD1, ERAL1, VPS54, MIA3, ZBTB21, FOXO3, DPYD, G3BP2, POLR3C, MAPK1IP1L, PRKD2, ATP1B2, ZFTA, GLG1, CEP83, TLCD1,
CDC42SE1, DYNLL1, ALG6, IMMP2L, LRR1, BLMH, THNSL1, PTGFRN, TAMM41, TRIM71, PRNP, AGK, ACTA2, PDCD11, MCL1, HOXB9, ZNF619, LDHD, ZNF596, EIF2B2, RPL3, TIMP3, GOLPH3L, PLAGL2, SLC25A37,
TRIM9, FOXJ2, EWSR1, TYMS, ZNF30, MYC, LGR5, MSX2, SH2D4A, ZKSCAN8, ZNF445, SH3BGRL, TMBIM6, MCPH1, SGCD, C22orf39, DCAKD, SLC6A15, RPS9, RAB5B, ABHD14B, SARAF, TRIM35, S100A9, TTI1,
ANKRD46, TGDS, ZNF425, SCO1, RBM10, TBC1D2B, MYO1E, ACOT2, SMIM19, CNIH3, ACO2, RTN1, DTD1, TTLL4, SALL2, RNF157, PRKAA2, FNBP1L, ZSCAN25, UBE2D4, MRPL40, LIMD1, NUP210, POLD2, AFF2,
MTUS1, ZNF629, AP1B1, DNPEP, KCNG1, HPS4, GALNT2, SEPSECS, MYBBP1A, NUMB, ADAMTS17, ENTPD4, BRD1, CNIH1, LPAR3, VTI1B, CHAC1, RNF41, PRRT3, PYGL, MRM3, SIVA1, BMS1, CUL9, CBY1,
SACK1H, ZNF10, MRPS11, RIMKLA, VPS25, DHRS2, HDDC3, CCDC18, CHAMP1, ZFYVE9, MED29, TVP23B, UNC13B, ENO2, PHF5A, ANAPC5, RTRAF, BMP1, ZCCHC12, GPAT4, GAMT, BLTP3A, HSPA5, CEP128, IRF2BP2,
POGLUT3, RIPPLY2, CLTCL1, FYCO1, COQ5, CA5B, TRAFD1, MTMR9, TBCK, RANGRF, IPO9, ZNF410, NSMAF, PRIM1, CNOT7, TMEM268, CYB5D1, CLBA1, RNF167, SLC3A2, PPP1R13B, ID3, CTPS1, CYB5D2, FEM1B,
SAV1, NEK4, NEK8, CPNE7, RIMS1, SLC25A3, PSTPIP2, PARVB, CFAP97, ASAH1, MARVELD1, RNF113A, SIPA1L2, STC1, PPFIBP1, WRAP53, TIMM22, LRP6, HOXD8, ZNF189, CLU, YDJC, JDP2, DOCK5, SNX19,
EIF4ENIF1, PPP1R3B, NECAP1, UNC5B, RABEP1, CENPM, COLGALT2, ZNF134, MESD, ANAPC7, DCAF10, RPL28, CLDN12, KCTD8, PLXDC2, SREBF2, SESN2, SLC43A1, SPARC, GON7, ALKBH5, WDR11, KMT2E, ZNF777, PCBP2,
NFYA, MARK3, CDH11, NPTXR, IFI16, HSP90B1, STX16, TSR1, GEMIN7, MIURF, NEFM, RAB3C, SH3PXD2B, PYCR2, TRIB3, WDR73, ABHD4, CINP, SLCO3A1, LETMD1, STMN3, EEF2K, CDCA7, TBC1D16, ZNF286A,
STK31, ZNF302, ZNF605, AASS, CHMP6, METTL1, BBOF1, ZNF616, INTS9, GOLT1A, ATF4, ZNF569, CHTF8, TNKS, ZNF391, TRIM24, PHGDH, CDCA2, BAG5, ZNF496, SMOX, SLC16A14, ABCA3, DUS1L, BCR,
DCTN4, USP44, MFSD11, LRIG2, PIP5K1B, TOB2, GPS2, TMEM242, SYT14, CRK, RAD54L, ZNF84, HMOX1, B9D1, SLC35D1, KCTD9, RTCA, WARS1, ASB13, BRD9, PATZ1, MSMB, MMACHC, RRAD, XPOT,
PNMA1, COQ6, MDP1, HECTD1, WDR75, DAAM1, DCTN6, PCDH17, MED6, RPL12, ANK2, RNF187, STX8, MTRR, COL14A1, FERMT2, SPATA7, ERG28, WDHD1, TRIM28, ZNF839, YWHAE, HMGCS1, IARS1, KIAA0753,
SCARB2, PPP4R3A, LYRM9, GNPTAB, DDR2, PUF60, ZCCHC8, PI4KA, DDN, GEMIN2, HLF, LONRF1, DLST, ARC, DNAJB9, RPL26, GTF3C3, FAM216A, RALGAPA1, AURKB, CHST3, ZMYM4, EDC3, RNF19B, SULT1C4,
VIM, BCL2L13, CBX5, HASPIN, FAM86B1, ZNF197, ZNF75A, GEMIN4, SLC43A2, XPC, SHPK, PFDN5, RPS5, CNNM3, ELP5, C1GALT1C1L, ZFR, KLF4, GPHN, CTCF, SART3, MGST1, ELP3, DHDDS, INTS5,
TBCD, TAFAZZIN, NDRG1, RAB15, FN3KRP, ZC3H7B, VRK1, TOGARAM1, CS, SLC1A5, CHD8, CCPG1, KLHDC9, DNAJC6, P3H3, PSAT1, ACTR10, CD99, FOXRED2, ZNF544, SLC47A1, TOMM34, HOXA9, CYB5R3, RPL22L1,
DSCAM, KLHDC2, MIOS, SLPI, CCNE2, HSP90AA1, ZFYVE1, TIMM9, PACSIN2, EEF2, RBM8A, TOMM22, PRKAB1, MKS1, EXOSC8, YWHAH, DHX33, GPCPD1, EPN2, DCP1B, EGFR, SLC6A9, POMT2, SCIN, RIOX2,
KLC1, BIN3, ZNF780A, SLC6A17, RTN4R, SMARCD1, MECR, H4C15, EIF4EBP2, ZNF268, PYM1, SLC7A1, SLC38A1, SCAND3, STXBP6, PITPNB, KLHL42, CHMP4B, KLHL15, ST3GAL3, EEF1AKMT2, CEMIP2, SUSD6, RPL6, FOXO3B,
SAT2, PFN1, IGDCC3, RNF10, BEST1, COX10, TULP3, ZNF19, SQLE, SCARB1, SULT1A1, RAD52, TM9SF1, AKR1B10, ZC3H10, ALX4, ACAD10, MMP16, XPO7, ANXA7, INHBE, XBP1, AGPAT5, RNF34, RXRB,
SCAF11, SRD5A3, PEX11B, MAN2C1, CARS1, ZFP69B, OGA, MFHAS1, CCDC88C, XRCC6, PPIP5K1, H1-10, HPDL, ZFX, XPNPEP3, PHPT1, RXYLT1, ACTR1B, XRCC3, GTPBP3, UBASH3B, TSHZ3, COQ10A, PRDM4, TARBP2,
PTPRM, SEL1L3, CERK, UBE2QL1, TRIM16, ZC3H6, HDAC3, RPL15, CCNB1IP1, CCDC25, MTHFD2, ZZEF1, ZNF274, ZFAND1, IVD, TIMELESS, RDH11, KCTD6, PRKCQ, CAPN2, CNTROB, E2F7, PHTF2, PELP1, RPLP1,
ZKSCAN2, CSNK1A1, LONP1, DKC1, AKAP10, NR2C1, ZNF549, FLRT2, GHR, PSMG3, TRAF5, MT1X, GPT2, HMGCLL1, PCNX4, NUP205, FUT8, CRCP, SFRP1, USP40, ZSCAN9, TSPYL2, PRPSAP2, BMP2, ABR,
BTBD2, XPNPEP1, CDC42EP1, NXN, GUK1, FDFT1, METTL23, FADS2, IDH2, SLC35A1, DYNLT2B, ZNF304, ALDH9A1, DUSP12, RPL39, C2CD5, TNFRSF10B, TUG1, ENOSF1, TMED10, NIBAN1, MBLAC2, PNMA2, DYRK4, OS9,
ARL6IP1, BCKDHA, PCK2, ATG7, DSTYK, TBC1D22A, L3MBTL2, CTDNEP1, CKAP4, RUMY4, PCM1, RANGAP1, UBR7, LTA4H, ALG10B, TK2, REEP4, SHMT2, CLCC1, RPS18, FAN1, URB1, PDGFRL, UBTF, CEBPB,
EIF3L, ZNF582, ABHD16A, MIS12, NUP50, PSMD5, FBXW8, NBPF15, PTGER2, ZNF772, PLEKHG3, RBM25, ANKRD40, BTBD6, PEX26, CERS6, MAFB, FAM234A, RPS15A, DHRS4, RFTN1, UQCR10, BAZ1B, PA2G4, SLC6A8,
PCDHGA11, FOXN3, PRKAB2, SUSD5, MAN2B1, RPL10A, DUSP16, COG2, DESI2, MICAL3, CRKL, TWIST2, CARS2, NTN1, BBS5, SIRAL2, AAAS, PITRM1, SPECC1, PSEN1, NCBP3, INKA2, R3HCC1, VEZT, DTL,
MTG1, OBI1, GALP, EIF5, PRPF8, GPATCH2L, FOS, BTG1, RBBP7, FMNL3, ZNF503, CSGALNACT1, MCAM, ZNF184, NNT, RPS6KL1, ADM2, FAM234B, PTPRA, RCOR2, CILK1, ZBTB39, BACE1, TAF15, ZBTB35,
RHBDD1, CLIP1, VPS33B, PCMTD2, ALDOC, RSPO2, PCP4L1, LRRC8D, MYO19, PCBD2

Study: GSE158834
